Gene list: MTR
Species: Homo sapiens
Database: Harmonizome dataset LINCS L1000 CMAP CRISPR Knockout Consensus Signatures
Description: 5-methyltetrahydrofolate-homocysteine methyltransferase. This gene encodes the 5-methyltetrahydrofolate-homocysteine methyltransferase. This enzyme, also known as cobalamin-dependent methionine synthase, catalyzes the final step in methionine biosynthesis. Mutations in MTR have been identified as the underlying cause of methylcobalamin deficiency complementation group G. Alternatively spliced transcript variants encoding distinct isoforms have been found for this gene. [provided by RefSeq, May 2014] (NCBI Entrez Gene Database, 4548)
Link: https://ncbi.nlm.nih.gov/gene/4548
Set type: gene perturbation
Association: gene-gene associations by differential expression of gene A following perturbation of gene B
Measurement: gene expression by L1000 assay

Increased expression (249):
RB1 XIC WT1 BLTP2 ATF3 SLC38A1 AMIGO2 HOXB7 TSC22D1 PODXL CNPY3 GATA6 TFPI2 F2RL1 REEP1 BST2 SH3TC1 HOXB6 HOXC6 PLK1 MAGEA3 KRT19 TNNT1 GPM6A AMDHD2
TRAF4 SST NRCAM ITM2C SUPV3L1 ABCG2 SLC12A2 EEF1A2 EVI2A NNMT MYOF WSB1 SYNM PFKP GBP2 ARPP19 PLCB1 DHRS2 PDE10A LHFPL2 MEIS2 NBPF10 MAGED2 TDO2 JUP
ANGPT2 SMC1A IGF2BP3 GABRE DLK1 VEGFA MYRF NELL1 H1-2 SCG5 PLAAT3 PDLIM3 UGT2B28 IGFBP4 BIK SLC2A5 NDRG1 PROM1 CALB1 PAPSS2 PDE2A C7 DSP RGS4 LAMB1
MAGEA12 ANO1 RCBTB2 PTHLH CARMIL1 PJA2 PPFIBP1 UBE3B PKP2 CD9 NR5A2 MUC16 NR4A2 PEG10 IGFBP2 RBM34 TCF21 KLK10 ATP6V1H KLF6 PTP4A3 IKBKE CLDN7 EFNA1 SLC26A3
STAB1 VNN1 L1CAM SERPINB8 PLP1 TPM4 HOXB2 MAGEA1 SGK1 CD34 PRSS21 SLC7A5 ADD3 SLC7A7 SPRY2 ENPEP VLDLR WWC3 ITPR1 SLC2A3 SUCLA2 TARS1 MBOAT7 TSPAN12 LINC00623
TIMM22 MDK GCH1 GULP1 RASIP1 SKAP2 GRAMD1C ESM1 SLPI GRB14 SCGB2A1 RHOBTB3 PPP1R13B TPD52 DNAJC12 KRT18 PEG3 NAT1 RAB11FIP1 H2BC5 SELE ANKRD10 TNFAIP1 CCNB1 ATP2A3
NVL GPR88 SMAD3 SLN HSPB8 TTYH1 HSPA5 CASP7 CAV2 LYPLA1 HERC5 DOCK9 TGFB1 CDC42 NIT1 PMAIP1 NDP EDN3 CHST11 ERBIN PAGE1 MXI1 UCP2 KRT8 NCAM1
UGT8 GSTM3 IFT20 ASNS LACTB2 SHTN1 HSPA6 MICB KLF9 IL2RG ARHGDIB GOT1 PUDP FKBP5 PLK2 PRAME UBE2W GAP43 LY6E GSDME FLOT2 GPR37 MMD ELF1 BRD4
CAB39 SCGB2A2 WWC1 DIRAS3 ZNF331 NFKBIE RAB5C MTUS1 MPRIP BCAP29 CD1E GPR20 KCTD12 CCDC90B CDC5L FOXL2 ADAM10 TNFSF4 FNDC3A SCRG1 TM4SF20 INHBB TRANK1 CA2 ZNF165
MAP1LC3B PRRG1 KRT20 GBA1LP ITPKB ANXA2 MCUB CD69 CEP55 SPAG5 GUCY2C ID3 ARCN1 IL1RAP SINHCAF SI WLS CD200 GRK5 SMARCB1 WASF1 ESR1 LDB3 BICD1

Decreased expression (250):
RPS4Y1, TLCD3A, KDM5D, S100A8, EIF1AY, CXCL14, S100A9, DIPK1A, LGR5, ASPN, LYZ, PLBD1, LTF, BEX1, DDX3Y, CYB5A, DNAJA3, AKR1C2, FBLN1, CEP15, TYRP1, AKR1C3, AKR1C1, XPO7, FXYD3,
GPNMB, TOX3, SPINK5, SOX9, GSTA4, NME4, SFTPD, SPARC, BASP1, FKBP1B, CYP4B1, IL1RN, PRDX2, SPOCK1, CEACAM6, LOXL1, S100A12, CCP110, ALDH1A1, LMO3, KCNJ15, FUCA1, TSPYL5, TGFBI, ANOS1,
GPC4, SRC, FGFR3, KRT1, PGD, SERPINF1, CTSE, AQP9, ELP1, CHI3L1, ECHDC2, SKP2, SERPINA1, CHP1, FGR, COPS7A, ACSL1, NFATC3, G3BP1, CXCL9, ARG1, GSTP1, ALDH2, OXA1L, HBD,
TSPAN8, S100A2, COL21A1, POLR2L, FCGR3B, CEACAM5, KRT2, FBL, CXCL12, CSF2RB, RNPS1, CES1, XYLT1, QPCT, ITGBL1, TNS3, CADPS2, MKNK2, FBLN2, CTSK, CHRDL1, SMAD7, RAPSN, SELL, KANK1,
PID1, TNFAIP6, A2M, CCL18, VKORC1, SLC6A14, PER2, EPAS1, NEBL, SPRR1B, DCN, NINJ2, CCL19, FRY, IGFBP5, UCHL1, GSTT1, HOPX, MT1E, PLA2G7, MOXD1, SFTPA2, MMP1, KCNS3, GPX2,
AKR7A2, C4BPA, IMPDH2, RSRP1, FERMT1, CRYBG1, KRT6A, MAGED1, SFTPC, KAZN, ANG, USP7, HNMT, BBOX1, LORICRIN, UQCRB, C1S, GNAS, MYH10, CROCCP2, CREB3L1, FSTL1, MNDA, WWOX, RPL36,
SERPINB5, RIPOR2, PPP1R3C, HSD17B6, MARCKS, F5, FCN1, DHCR24, EIF5, SLC66A2, FKBP11, C2, PALMD, RAB3B, C1R, MSMB, TJP2, SLC44A4, RER1, SLC15A2, IL2RB, PTN, TGM2, PER3, ACOT9,
POLR1D, TMT1A, RAPGEF2, CTSH, PNISR, PKP1, TSPYL4, MTCL1, PDLIM2, RPL26, CSTA, LMCD1, SERPINB9, ZMIZ2, PGC, HMGCS1, MYCL, AMACR, RPL36AL, TMEM131L, SDC1, PRDX4, FEZ1, FMO2, EXPH5,
FGFR1, RPS17, AMD1, CIT, MME, PCNA, MAFB, COL3A1, CYFIP2, ZMYM2, PAMR1, RPL14, CLCA2, ELOB, SEC63, TMEM45A, LST1, LUM, IFITM3, RAB38, GPSM2, SH3BP4, ATP5PD, DCXR, EPHX3,
CDC42EP3, HPGD, FABP7, ABHD6, MET, DSG1, CCDC85B, IMPA2, UQCRH, CD52, AK1, LTA4H, THY1, MUC5AC, TNC, CLEC7A, MCOLN1, ADH1B, CD84, OLFM4, EEF2, CLEC4A, PPL, GZMB, S100A6
